6hr clomipramine
Rattus norvegicus, Enrichr library TG GATES 2020

Set type: genes differentially expressed in rat or human cells and tissues after a compound
Resource: https://toxico.nibiohn.go.jp/english/

Genes (136):
- Plekhb1 (pleckstrin homology domain containing B1)
- Rnf144b (ring finger protein 144B)
- Bcl2l11 (Bcl2-like 11)
- LOC102549203 (uncharacterized LOC102549203)
- Hmgcs1 (3-hydroxy-3-methylglutaryl-CoA synthase 1)
- Ugt2b1 (UDP glucuronosyltransferase 2 family, polypeptide B1)
- Rgs2 (regulator of G-protein signaling 2)
- Hyls1 (HYLS1, centriolar and ciliogenesis associated)
- Mmp14 (matrix metallopeptidase 14)
- Ptpdc1 (protein tyrosine phosphatase domain containing 1)
- ALDR5
- Cimap1b (ciliary microtubule associated protein 1B)
- Insig2 (insulin induced gene 2)
- Cdc50b (cell division cycle 50 P4-ATPase accessory subunit B)
- S100a6 (S100 calcium binding protein A6)
- Mknk2 (MAPK interacting serine/threonine kinase 2)
- Casp4 (caspase 4)
- Onecut1 (one cut homeobox 1)
- Atf4 (activating transcription factor 4)
- Larp4b (La ribonucleoprotein 4B)
- Trib3 (tribbles pseudokinase 3)
- Il1rn (interleukin 1 receptor antagonist)
- Wee1 (WEE1 G2 checkpoint kinase)
- Rbms1 (RNA binding motif, single stranded interacting protein 1)
- Hsd17b7 (hydroxysteroid (17-beta) dehydrogenase 7)
- C2h1orf162 (similar to human chromosome 1 open reading frame 162)
- Crls1 (cardiolipin synthase 1)
- Tubb2a (tubulin, beta 2A class IIa)
- Slc25a33 (solute carrier family 25 member 33)
- Ablim3 (actin binding LIM protein family, member 3)
- Trmt6 (tRNA methyltransferase 6 non-catalytic subunit)
- Cavin3 (caveolae associated protein 3)
- Sdad1 (SDA1 domain containing 1)
- Slc22a5 (solute carrier family 22 member 5)
- Trim2 (tripartite motif-containing 2)
- Nfkbiz (NFKB inhibitor zeta)
- Nr1i3 (nuclear receptor subfamily 1, group I, member 3)
- Nupr1 (nuclear protein 1, transcriptional regulator)
- Serpina7 (serpin family A member 7)
- Cpa3 (carboxypeptidase A3)
- Pdgfc (platelet derived growth factor C)
- Nedd9 (neural precursor cell expressed, developmentally down-regulated 9)
- Prkab1 (protein kinase AMP-activated non-catalytic subunit beta 1)
- Tbl1x (transducin (beta)-like 1 X-linked)
- Cxcl13 (C-X-C motif chemokine ligand 13)
- Tsc22d1 (TSC22 domain family, member 1)
- Nkiras1 (NFKB inhibitor interacting Ras-like 1)
- Lpin2 (lipin 2)
- Tent4a (terminal nucleotidyltransferase 4A)
- Slc26a8 (solute carrier family 26 member 8)
- RGD1559600 (RGD1559600)
- Mex3b (mex-3 RNA binding family member B)
- Spink1 (serine peptidase inhibitor, Kazal type 1)
- Syne2 (spectrin repeat containing nuclear envelope protein 2)
- Chodl (chondrolectin)
- Dact1 (dishevelled-binding antagonist of beta-catenin 1)
- Itgb5 (integrin subunit beta 5)
- Adh4 (alcohol dehydrogenase 4 (class II), pi polypeptide)
- Slc35d2 (solute carrier family 35 member D2)
- Ahctf1 (AT hook containing transcription factor 1)
- Arrdc3 (arrestin domain containing 3)
- Dipk2a (divergent protein kinase domain 2A)
- Bdh2 (3-hydroxybutyrate dehydrogenase 2)
- Rab40b (Rab40b, member RAS oncogene family)
- Hpgd (15-hydroxyprostaglandin dehydrogenase)
- Fcgr3a (Fc gamma receptor 3A)
- Jun (Jun proto-oncogene, AP-1 transcription factor subunit)
- Nat8f5 (N-acetyltransferase 8 (GCN5-related) family member 5)
- Tars1 (threonyl-tRNA synthetase 1)
- Slc44a4 (solute carrier family 44, member 4)
- Chka (choline kinase alpha)
- Slc1a2 (solute carrier family 1 member 2)
- Mcf2l (MCF.2 cell line derived transforming sequence-like)
- P2rx7 (purinergic receptor P2X 7)
- Tor3a (torsin family 3, member A)
- Aldh1a7 (aldehyde dehydrogenase family 1, subfamily A7)
- Rell1 (RELT-like 1)
- Slc16a10 (solute carrier family 16 member 10)
- Ddx21 (DExD-box helicase 21)
- Dapk1 (death associated protein kinase 1)
- Il1a (interleukin 1 alpha)
- Erg28 (ergosterol biosynthesis 28 homolog)
- Lrrc8d (leucine rich repeat containing 8 VRAC subunit D)
- Gadl1 (glutamate decarboxylase-like 1)
- Zfp598 (zinc finger protein 598)
- Bmal1 (basic helix-loop-helix ARNT like 1)
- Etfbkmt (electron transfer flavoprotein subunit beta lysine methyltransferase)
- Nectin2 (nectin cell adhesion molecule 2)
- LOC102550246 (uncharacterized LOC102550246)
- Ak4 (adenylate kinase 4)
- Wsb1 (WD repeat and SOCS box-containing 1)
- Fitm2 (fat storage-inducing transmembrane protein 2)
- Myo6 (myosin VI)
- Mad2l1bp (MAD2L1 binding protein)
- Casp12 (caspase 12)
- Cela1 (chymotrypsin like elastase 1)
- Echdc1 (ethylmalonyl-CoA decarboxylase 1)
- Glyctk (glycerate kinase)
- Pdp2 (pyruvate dehydrogenase phosphatase catalytic subunit 2)
- Stbd1 (starch binding domain 1)
- Fbxo33 (F-box protein 33)
- Arhgap26 (Rho GTPase activating protein 26)
- Pmepa1 (prostate transmembrane protein, androgen induced 1)
- Klf2 (KLF transcription factor 2)
- Tent5c (terminal nucleotidyltransferase 5C)
- Il13ra2 (interleukin 13 receptor subunit alpha 2)
- P2rx4 (purinergic receptor P2X 4)
- Fan1 (FANCD2 and FANCI associated nuclease 1)
- Pcp4l1 (Purkinje cell protein 4-like 1)
- Gbp2 (guanylate binding protein 2)
- Lratd2 (LRAT domain containing 2)
- Nfe2 (nuclear factor, erythroid 2)
- Ppp1r2 (protein phosphatase 1, regulatory (inhibitor) subunit 2)
- Dbp (D-box binding PAR bZIP transcription factor)
- LOC102554026 (uncharacterized LOC102554026)
- Fzd4 (frizzled class receptor 4)
- Siah1 (siah E3 ubiquitin protein ligase 1)
- Clk1 (CDC-like kinase 1)
- Chd9 (chromodomain helicase DNA binding protein 9)
- Arhgap6 (Rho GTPase activating protein 6)
- Sorl1 (sortilin related receptor 1)
- Chmp4c (charged multivesicular body protein 4C)
- Ccdc125 (coiled-coil domain containing 125)
- Mtap (methylthioadenosine phosphorylase)
- Socs2 (suppressor of cytokine signaling 2)
- Cux2 (cut-like homeobox 2)
- Klhl7 (kelch-like family member 7)
- Lpp (LIM domain containing preferred translocation partner in lipoma)
- Slc25a25 (solute carrier family 25 member 25)
- Egr1 (early growth response 1)
- Hycc2 (hyccin PI4KA lipid kinase complex subunit 2)
- Acvr1 (activin A receptor type 1)
- Reps2 (RALBP1 associated Eps domain containing 2)
- Rapgef4 (Rap guanine nucleotide exchange factor 4)
- Tnfrsf12a (TNF receptor superfamily member 12A)
- Hes6 (hes family bHLH transcription factor 6)
